C15ORF53
Homo sapiens, Enrichr library LINCS L1000 CRISPR KO Consensus Sigs

Set type: genes differentially expressed after knockdown, knockout, mutation or overexpression of the named gene
Resource: https://maayanlab.cloud/sigcom-lincs/#/Download

Up-regulated or higher (238):
CXCL13, FKBP11, TNFSF10, COX7A2L, NR0B1, KYNU, COPS2, UGP2, STEAP1, MX1, LYRM4, IRF7, PDCD10, PJA1, PFDN5, ASPN, ZDHHC6, GTF2B, GLRX, ENTPD1, GNAS, KRT15, GULP1, GTF2H5, PEA15,
RSAD2, PRNP, PTRH2, CRIPT, LAMTOR3, PHLDA2, NRBF2, ME1, PSMA6, CAV2, CHIC2, CEACAM6, TXNDC9, IRF9, ATP6V1C1, S100P, MSMO1, CHMP5, IFI44L, PFDN4, SAR1B, ANXA1, HPS5, GPX3, RTP4,
WASHC4, CLEC3B, TRIP12, UXT, ADIRF, MOB4, LPAR6, CFB, CNN3, ZNF277, CD9, EGFL6, TMEM135, ITCH, SPRED2, GPRC5A, HSPA1A, BEX4, RPS5, ORC4, SFN, HTR2B, MLLT11, DDIT3, KLHL24,
ATG5, BAG2, ATP5MF, COXFA4, IFI16, ADPRM, CCL4, ZBED2, ADO, ATF7IP, ORC5, PLAU, ACVR1, FN1, ISG20, BACH2, ARL6IP5, MS4A4A, HSD17B12, HERC6, ATP6V1E1, ARMCX1, UNC50, MRPS33, CXCL11,
BBIP1, NUPR1, KRT6A, CRYAB, CD69, TSC22D1, DEPP1, FXYD3, HBP1, CYP1B1, ZNF394, BET1, KRT19, RAB38, C1S, NAMPT, MYO1B, SMURF2, ELOVL5, F5, AKAP12, UCHL1, FGG, TIMP3, TM4SF1,
IFIT1, ARHGEF3, CD55, POP7, IFI6, CEMIP, CP, SSX1, IFRD1, BIK, CXCL10, COX7A1, SAT1, AREG, NDUFB3, FGF13, SOD2, GLRX3, TIPARP, POLR2J, CLDND1, GPX1, CCL20, LY96, INPP4B,
KRT14, RGCC, CNIH1, RSL24D1, PALLD, ACTR10, OAS2, ZNF410, CD99, SC5D, EFNA1, NMD3, IRS2, COX7B, DNAJB1, EMP1, IFIT3, PELO, TNFAIP8, CGRRF1, FUCA1, ASNS, NDUFS4, IFI44, BUD31,
ATP6V1D, TMEM126B, TMEM106B, CD52, MT1M, TPST2, RAMP1, DNAJB9, UBE2L6, PMAIP1, PHF11, CYB5A, LXN, COG5, MXRA7, RARRES2, SLC25A46, NEU1, LAMTOR5, TMEM59, MOSPD1, MSMB, MRPL33, MMP1, CSTA,
RPS27L, SLC16A4, NCOA4, RIT1, SUMO1, ZNHIT1, TGM2, ARL8B, IL1RN, IFNGR1, CCN3, GPR137B, LUM, WTAP, ICAM1, EVI2A, GSTO1, GOLT1B, RALB, ARPP19, CTSK, MYO5A, DUSP5, YPEL5, ISG15,
FIS1, IL6, RELB, KRT13, GPNMB, IL1B, DCN, IFI27, MET, COCH, PREPL, ARG2, CXCL8

Down-regulated or lower (245):
ACADVL, ACSL5, ACTN4, ADAM28, ADGRG6, AK4, ALDOA, ANO1, ANP32B, ANXA6, ARHGDIA, ASF1B, ATP1A1, ATP2A3, ATP5F1D, AURKB, BAX, BCAT2, BIRC5, C2CD5, CA12, CA2, CAPN15, CBX5, CCKBR,
CCND1, CCNF, CD4, CDC20, CDCA4, CDH1, CEBPA, CGA, CIT, CKB, CLDN3, CLTB, CNR1, COL18A1, COL1A2, CPSF1, CREB3L1, CTBP1, CX3CR1, CXCL14, CYP26A1, DHFR, DHRS11, DIRAS3, DLK1,
DMD, DNMT1, DNMT3B, DSC1, DSG1, ENO1, EPB41L4B, ERBB2, ESR1, EXPH5, FAM120A, FANCG, FARP1, FASN, FBP1, FCGBP, FCN1, FERMT1, FGFR3, FHOD1, FJX1, FOXM1, FUBP1, FUS, GAL,
GAS1, GATAD2A, GLO1, GNA11, GNAQ, GRAMD1C, GTSE1, HBB, HDAC6, HELLS, HNRNPA0, HNRNPA2B1, HNRNPA3, HNRNPD, HNRNPH1, HNRNPM, HOXC6, HS2ST1, HSD11B2, HSDL2, ICMT, IDE, IDH2, IFRD2, IGSF3,
IMPA2, INSR, IPO9, IRAK1, IRX5, KHSRP, KIF13B, KIF15, KIF20A, KIF4A, KIFC1, KRT1, KRT2, LAMP5, LCE2B, LEFTY1, LIG1, LIN28A, LMNB1, LMNB2, LPL, LY75, LYZ, MAP7, MARCKSL1,
MCF2L, MCM4, MCM5, METRN, MFHAS1, MGLL, MKNK2, MRC2, MTA1, MTHFD1, MYBL1, MYBL2, NCAPG2, NCOA3, NCOR2, NELFB, NID1, NID2, NLGN4X, NR2F1, NSMF, NUCKS1, NUP62, OLFM1, P3H2,
PA2G4, PABPC4, PADI2, PAFAH1B3, PAX6, PBX1, PCSK1, PCSK1N, PCYOX1, PDLIM3, PEG3, PER3, PFKL, PIM1, PIMREG, PLK1, PODXL, POLD1, PRKACA, PRKAR2A, PROM1, PRR11, PRUNE2, PSMD11, PSMD2,
PTCH1, PTK2, PTPN3, PTPRN2, PUF60, PXDN, RAB25, RHOBTB3, RNASEH2A, RNPS1, RPS6KA1, RRM1, RUSC1, RXRA, SAE1, SCG2, SCGB2A1, SCGB2A2, SCNN1A, SCRIB, SDC1, SDHA, SEC61A1, SERPINA1, SERPINA6,
SHB, SLC29A1, SLC2A4RG, SLC39A8, SLC3A1, SLC47A1, SMARCD2, SMC1A, SORBS3, SORL1, SPAG5, SPRY2, SPRY4, SRM, STUB1, STXBP2, SYNE2, TCN1, TDP1, TECR, TFDP1, TFF1, TFF3, TK1, TMBIM6,
TMT1A, TNNT1, TOB1, TPBG, TRIM28, TRIM44, TRIP13, TSPAN3, TUBB4B, TXLNA, TXNIP, U2AF1, UBR7, UNG, VCP, VPS28, WDTC1, XPO7, ZMYND8, ZNF580
